Cinnarizine-750 mg/kg in CMC-Rat-Liver-3d
Rattus norvegicus, Enrichr library DrugMatrix

Set type: genes differentially expressed in rat or human cells and tissues after a compound
Resource: https://ntp.niehs.nih.gov/drugmatrix/

Up-regulated or higher (311):
Abcb11, Abcb6, Abcc2, Abcc3, Acaa1b, Acsl4, Acsm2, Actl6a, Adi1, Ahcy, Ak3, Akr1a1, Akr1d1, Akr7a3, Alas1, Aox1, Ap2m1, Apoa1, Apoa2, Atad3a, Atf3, Atp5f1c, Atp5f1d, Atp5pb, Atp6ap2,
Babam2, Bcap31, Bkgd, Bnip3l, Bola1, Btg2, Bzw1, C18h18orf32, C1qbp, Ca8, Canx, Cavin3, Cdc42, Cdh17, Cdv3l1, Ces1c, Ciapin1, Cidea, Cks1b, Cldn3, Clk4, Clpp, Clu, Cmbl, Cmc1,
Coa5, Col18a1, Cops4, Cox14, Cox19, Cpn1, Creg1, Crem, Cstb, Ctsl, Cxcl9, Cyb5a, Cyp1a1, Cyp2c6, Cyp3a18, Cyp3a23-3a1, Cyp3a9, Ddc, Decr1, Degs1, Dhdds, Dhrs1, Dnajb9, Dnajc15, Dusp3,
Ebpl, Echs1, Eef1e1, Ehhadh, Eif2s2, Eif3g, Eif4ebp1, Eif5, Emc10, Emc3, Enc1, Enpp2, Epb41l5, Ephx1, Esd, Etf1, Exosc5, F5, Fabp7, Fam162a, Fam98a, Fkbp11, Ftcd, Fth1, G3bp2,
Gadd45a, Gamt, Gar1, Gars1, Gch1, Gck, Gclc, Gclm, Gda, Gdf15, Glyatl2, Gnpnat1, Grpel1, Gsr, Gsta2, Gstm1, Gsta3, Gstp1, Gstt1, Gstt3, Guk1, Haao, Herpud1, Hmgcr, Hmox1, Hprt1,
Hsd3b7, Hspa13, Hspa8, Hspb8, Hspe1, Ifrd1, Immt, Insig2, Ipo4, Isca2, Itpa, Jagn1, Lamtor1, Ldhd, LOC302085, Manba, Map2k5, Marchf6, Me1, Micos10, Mif, Minpp1, Mrpl14, Mrpl16, Mrpl17,
Mrpl28, Mrpl9, Mrps18b, Mrps24, Mrps7, Naxe, Ndufa5, Ndufb11, Ndufb8, Nedd8, Nherf1, Nifk, Nipsnap1, Nit1, Nme3, Nob1, Npm1, Nqo1, Nr0b2, Nsun2, Ntmt1, Nudt7, Orm1, Osbpl9, P4hb,
Pabir1, Papolb, Parp16, Pbld1, Pdia3, Pdlim1, Pfdn1, Pgam1, Pgcka1, Pgrmc1, Pnpla2, Pold4, Ppa1, Ppan, Ppcs, Ppp4r3a, Prdx1, Prdx2, Proc, Prps1, Psma1, Psma4, Psma5, Psma6, Psmb3,
Psmb7, Psmc1, Psmc2, Psmc4, Psmd11, Psmd2, Psmd3, Psmd4, Psmd5, Psmd9, Psme1, Ptcd3, Ptgr1, Pttg1ip, Rab11a, Rab5if, Rack1, Reep6, Retreg1, Rexo2, RGD1561181, RGD1563521, RGD1564906, Rheb, Rnf10,
Rpl10a, Rpl12, Rpl32, Rpl39, Rpl6, Rps10, Rps11, Rps15, Rps19, Rps20, Rps3a, Rps6, Rps8, Rpsa, Rraga, S100a16, Sar1b, Sars1, Sdf2l1, Sec11a, Sec22b, Sec23b, Selenbp1, Selenow, Serp1,
Slc22a1, Slc22a18, Slc22a7, Slc25a20, Slc25a3, Slc38a2, Slc3a2, Slc40a1, Slc48a1, Sod2, Srm, Srxn1, Stbd1, Stradb, Sult1b1, Sult1e1, Swi5, Tbce, Tcp1, Tfam, Tfrc, Timcc, Timm10, Timm13, Timm17a,
Timm23, Tmed10, Tmed7, Tmed9, Tmem126a, Tmem14c, Tmem205, Tmem97, Tmt1a, Tob2, Tprg1l, Tpsb2, Trap1, Trappc6a, Tsku, Ttc1, Tubb4b, Txn1, Ubald1, Ube2z, Ubl3, Ubqln1, Ugdh, Ugp2, UGT1A6,
Ugt2b15, Urah, Use1, Usp3, Vdac2, Vps29, Wbp2, Wdr12, Xylb, Zfp354a

Down-regulated or lower (289):
Prodh1, Mtarc2, Gls2, Alb, Spp2, Gcgr, LOC685548, Cyp2a2, Fahd2a, Tmem150a, Stac3, Cp, Tpt1, Nptxr, Vegfa, Prkd3, Pc, Serping1, Fads2, Ppp1r3c, Serpina3m, Itih3, Glod5, Hal, Pon1,
Oaf, Dmgdh, Tmbim6, Zfp36l1, Vkorc1, C1qa, Scp2, Nsdhl, C1s, Adh1c, Rarres2, Prdx4, C13h1orf115, HSD3B, Selenop, Maob, Rbp1, Nfib, Ctsc, Cept1, Hsd17b6, Cyp2c22, Pgk1, Pacc1, Slc34a2,
Msmo1, Hadhb, Avpr1a, Atp5mc3, Khk, Pon2, Alas2, Plg, Comt, Cyp7a1, Ndufb7, Ndufv2, Gc, Upb1, Tagln2, Tram1, Rb1, Gnmt, Abca8a, Cyp51, Carhsp1, Fads1, Hsd17b10, Taldo1, Serpina10,
Cyp1a2, Apcs, Hnrnpm, Plbd1, C9, Tnfrsf9, LOC120101643, Srd5a1, Popdc2, Smpd1, Plpp3, Atp5mf, Slc10a1, Ttn, Cdo1, Mpc1, Adhfe1, C1qc, Serpind1, Mpnd, Gjb1, Sert1, Rpl29, Otc, Skap2,
Acadm, Hadh, Lage3, Tsc22d1, Irf7, Hao2, Ccl6, Hibadh, Adora3, Nlgn2, Havcr1, Bri3, Acaa2, Ccdc80, Nit2, Lypla1, Depp1, Tm9sf2, Rdh11, Acsl1, Cpb2, Mvd, Pecr, Gucy1b2, Fgb,
Msrb1, Pemt, Urod, Cyp4f6, Fasn, Slc25a30, Aadat, Prph, C4bpa, Sod1, Ttc13, Fabp1, Alcam, Glul, Mxd4, Asgr1, Igfbp3, Smim14, Mat1a, Prodh2, Nipsnap3a, Atp5mc1, Nrep, Etfb, Pxmp2,
Rbis, C1qb, Itih4, Mgst1, Ybx1, Enpp3, Acox2, Baat, Pah, Mtarc1, Acly, Csrp1, Tgoln2, Usp18, Pmvk, Nr1h3, Dgat2, Cth, Aldh6a1, Apoe, Pigr, Htra1, Osgin1, Hspa5, Uqcrh,
Tpcn1, Acss2, C2, Vtn, Ibsp, Pnp, Cyp2c11, Rnase4, Gbe1, Ang, Retsat, Azgp1, Fmo1, Aldh3a2, Nfe2l2, Pck1, Rdh7, Serpina11, Abcc6, C4bpb, RGD1565157, Hp, Sdcbp, Cpq, Sdhb,
Lrp1, Stat2, Ebp, Eef1b2, Wfdc2, Ctsh, Arhgef19, Cops9, Enpp1, Oas1k, Sparc, Pklr, Sdc2, LOC100910973, Lipc, Hmga2, Inpp5d, Pts, Tst, Park7, Pkdcc, G0s2, Nt5e, Cisd3, Snw1,
Dpyd, Asgr2, Cyp2e1, Hrg, Mbl1, Sypl1, Serpina3n, Fetub, Pex5, Mst1, Lamp2, Sult2a1, Tm4sf4, Slc19a2, F10, SULT1C1, Cxcl12, Ankrd13c, C3, Cyp2f4, Ldhal1, Cdc50a, Lcat, Mgmt, Nnt,
Aif1, Tmem176a, Abat, Amacr, Nap1l4, Kmo, Cfi, Tyrobp, Slc25a25, Ip6k1, Il33, Fcna, Hnrnpk, Apoc1, G6pc1, Kank1, Amfr, Serpina3c, Zfhx4, Ldha, Atp5f1a, Mgat4b, Gckr, Os9, Fbp1,
Slco2b1, RGD1309362, Luc7l2, Ifngr1, Psmb9, Ca3, Plaat3, Enpep, Sult1a1, Rida, Apoa5, Adtrp, Cxxc5, Csad
